Organism: Homo sapiens
Source: Enrichr library LINCS L1000 Chem Pert
Set type: genes differentially expressed after treatment with a drug or compound
Resource: https://clue.io/

Up-regulated or higher (36):
CLN3, QKI, LETM1, MT1G, FERMT2, NBR1, BIRC3, OSBPL7, MEIS3P1, GSAP, GYG2, SNHG20, CALD1, TM4SF1, STC1, ITGBL1, CREBBP, HIC2, NPR2, ABCA1, VIPAS39, INO80B, PSMG1, MTMR7, SNU13,
DEPTOR, CCND2, ADRA2A, EI24, NCR3, NUP50, WSB1, ABAT, PWP1, MAP2K2, ADRA2B

Down-regulated or lower (59):
ACTB, ADAM5, AKT1, ANKRD36BP2, APC2, APOC4, ATG4B, ATP6V0A2, B3GAT3, BAD, BRD4, C2CD2, CD86, CDKN2D, CEACAM7, CENPA, CES3, CHMP6, CIAO3, CNOT4, COL8A1, CPEB1, CYLD, DAXX, DEGS1,
DHRS2, DTNB, DUSP3, E2F4, EED, FAM13A, GGTLC2, GPATCH1, GRN, GTSE1, GUCY1A2, H2BC12, HDGFL3, HHEX, KLHL21, MYL9, NAXD, PRR7, PSMC6, PVRIG, RFC2, SH3BP5, SIRT5, STAT5B, TIMM17B,
TXNDC9, UBE3B, ZMYM2, ZNF862, ZNF91, ZSCAN18, ZSCAN2, ZSCAN5A, ZSWIM1

Gene set: CPC019 PC3 24H-BRD-K65983740-10.0
